Gene set: Isotretinoin-500 uM in DMSO-Rat-Primary rat hepatocytes-1d
Species: Rattus norvegicus
Database: Enrichr library DrugMatrix
Set type: genes differentially expressed in rat or human cells and tissues after a compound
Resource: https://ntp.niehs.nih.gov/drugmatrix/

Up-regulated or higher (259):
Rexo2, Gsta2, Ctsd, Dot1l, Tmem128, Ntmt1, Sec11c, Pbld1, Fam111a, Rpl12, Cisd1, Tatdn2, Pole4, Cope, Psmd9, Maml3, Mtor, Eif2s2, Plekhb2, Cacybp, Psmd5, Nploc4, Arl2bp, Yipf5, Ap1ar,
Tars1, Tfg, Lsm8, Tmed10, Brd2, Rnh1, Atp6v0b, C18h18orf32, Lamtor3, Rbm10, Pnpla2, Txn1, Psma5, Gmppa, Copa, Dnajb9, Srp68, Rab5if, Eif5, Gclm, Nop58, Taldo1, Rps6, Sar1b, Rnps1,
Yrdc, Fam32a, Pitpnb, Serp1, Yae1, Cisd3, Eef1b2, Rpl10a, Kansl2, Ppp1r15a, Shmt2, Stbd1, Sars1, Stip1, Mapk6, Rnf10, Mrps18b, Ssr2, Spns1, Ttc1, Vdac2, Pcca, Zwint, Mrto4, Zfp330,
Wdr12, Ifrd1, Arfgap3, Akr7a3, Eif2s1, Tmem256, Cox17, Hspa5, Atp6v1c1, Fcf1, Plpp5, Rad23b, Mrps7, Oser1, Hspe1, Osbp, Sec11a, Secisbp2l, Sec23b, Pip4p1, Trir, Polr2i, Fkbp11, Dnajc3, Cyp1a1,
Gars1, Cdkn1a, Commd6, Tfam, Gspt1, Pgk1, Itgb1bp1, Ccng1, Rbpms2, Hbs1l, Akr1a1, Gstp1, Eef1e1, Ccdc86, Tmed9, Tollip, Fosl1, Gnpnat1, Ubqln1, Tmem39a, Ciapin1, Lars1, Haus8, Slc38a2, Tram1,
Casp4, Sec22b, Bag3, Ufsp2, Ube2g2, Ccdc47, Nqo1, Pdk4, Tmbim6, Adprs, Serf2, Alb, Slc17a5, Atp6ap2, Erlin1, Canx, Arl8b, Eif3g, Rab6a, Iars1, Trim27, Smad5, Osgin1, Bet1, Cdv3l1,
Tmed7, Gtpbp2, Psma1, Srxn1, Acsl4, Afg3l2, Srm, Zfp598, Akr1b15, Dennd5a, Ube2b, Odc1, Abcf1, Sptlc1, Fen1, Slc25a33, Hbp1, Ugdh, Slc48a1, Rnasek, Cops4, Ssr3, Ibsp, Fam98a, Atf3,
Psmd12, Bag2, P4hb, Arf4, Sdf2l1, Sod1, Hmox1, Uso1, Rraga, Ube2f, Jpt2, G6pd, Ppa1, Lamtor1, Ube2z, Kdelr2, Tsku, Hadhb, Jagn1, Hspb8, Psmd6, Tmed2, Fmo5, Creld2, Kctd6,
Rheb, Rpsa, Rpl21, Nme2, Sdcbp, Wdr45, Psat1, RGD1563521, Dohh, Prps1, Psmd4, Armcx3, Spcs3, Tbce, Nme1, Slc3a2, Rpl23, Herpud1, Pdia4, Pmm2, Abcc2, Ldha, LOC494529, Utp3, LOC100912041,
Wars1, Ciao2b, Stk10, Rps20, Manf, Emc6, Ctsl, Stx5, Ssr1, Psma6, Rps3a, Acox1, Nsun2, Tcp1, Srsf5, Chchd4, Gsr, Pdrg1, Tmem147, Ube2j1, Map2k1, Rsad2, Arl6ip5, Psmb3, Hspa8,
Ssna1, Asns, Tceal9, Pelo, Emc3, Klc1, Cops9, Gadd45a, Trnt1

Down-regulated or lower (341):
Abcb11 Acadl Acp2 Acta1 Acta2 Adi1 Adora3 Adtrp Agrn Agt Alad Alcam Aldh3a2 Anp32a Anxa5 Apcs Apoa1 Apoa2 Apoa5 Apoc1 Apoe Arhgap8 Arl6 Asgr1 Atp5f1a
Atp5f1c Atp5mc2 Atp5mc3 Avpr1a Azgp1 Bcap31 Bex3 Bmp1 Bri3 Btbd2 Btf3 Bzw1 C13h1orf115 C2 C4bpa C4bpb C9 Ca3 Calm2 Calm3 Carhsp1 Cav1 Cavin3 Ccl2 Ccn2
Cd1d1 Cd276 Cd302 Cd63 Cd74 Cdc42 Cdh1 Cdh17 Cebpd Cfi Cfl1 Cib1 Cideb Cldn3 Clu Cnp Col18a1 Comt Cp Cpb2 Cpne3 Cr1l Creg1 Csrp1 Ctsf
Cxcl1 Cxcl11 Cxcl16 Cxcl9 Cxxc5 Cycs Cyp1a2 Cyp2c22 Cyp2c6 Cyp2e1 Cyp3a18 Cyp3a23-3a1 Cyp51 Dcakd Ddx6 Dek Dhrs1 Dio3 Dnpep Dpp4 Dsp Dstn Dusp3 Dync1i2 Dynll1
Ebpl Eci3 Eef2 Egln1 Ei24 Emc10 Enpp1 Enpp3 Ephx1 Esd Ethe1 F10 F5 Fabp1 Fads1 Fads3 Fam120a Fcgrt Flna Fth1 Furin Gbe1 Gc Gclc Gda
Glod4 Glod5 Glul Gnb1 Gpnmb Gstm1 Gusb Hacd2 Hadh Hao2 Havcr1 Hcfc1r1 Hmgn1 Hmgn3 Hnrnpa1 Hnrnpk Hp Hprt1 Hrg Hsd17b6 Id3 Iftap Ilk Irf7 Itih3
Itih4 Itm2c Khk Klf6 Pnp Lamp1 Lamp2 Lcn2 Ldhal1 Lgals3bp Lhpp LOC100910973 LOC120101643 LOC685548 Lsr Lurap1l Lyplal1 Macroh2a1 Mal2 Manba Maob Mfge8 Mgat1 Mgat4b Mif
Mpc1 Mrpl17 Mrpl18 Msmo1 Mtarc2 Mxd4 Myadm Myh9 Ndfip1 Ndufa3 Ndufa5 Ndufb10 Ndufb7 Ndufb8 Nedd4 Nfe2l2 Ninj1 Nipsnap1 Nipsnap3a Nlgn2 Nme3 Npm1 Nsdhl Oas1k Orm1
Ostf1 Pah Paics Palm2akap2 Park7 Pawr Pcbp1 Pdlim1 Pdlim5 Pecr Perp Pfdn1 Pgam1 Phlda3 Pigr Pkdcc Pkp2 Plaat3 Plat Plbd2 Plcg1 Plpp2 Pnrc1 Pon1 Popdc2
Ppfibp1 Prdx1 Prdx2 Proc Psma4 Psmb10 Psmb9 Psme1 Psme2 Ptgr1 Pts Pttg1ip Puf60 Rab17 Rack1 Rarres2 Rbbp7 Rbm3 Rbp1 Rhoa Rhoc Rida Rnase4 Rnaset2 Rnf130
Rnls Rpl10 Rpl39 Rpl6 Rps19 Rps8 Rras Rras2 RT1-Da S100a16 Sc5d Sdhb Selenbp1 Selenoh Selenop Selenow Serpina10 Serpina3c Serpina3m Serpina3n Serpinb9 Serping1 Sh3bgr Skap2 Slc12a7
Slc22a18 Slc25a3 Slc31a2 Slc38a3 Slc39a4 Slc40a1 Slc4a4 Snrpel1 Snw1 Sod2 Sorbs2 Sox4 Sparc Spp2 Sptbn1 Sqor Srd5a1 Srrm2 Stap2 Stat3 Stmn1 Sult1a1 Swi5 Tagln Tagln2
Tbca Tes Tgm2 Timm8a1 Tm4sf4 Tmem176a Tmem183a Tmem205 Tmem223 Tmem50a Tmem97 Tpm4 Tpt1 Trak2 Trap1 Tspan3 Tubb4b Tubb5 Txndc12 Txndc15 Ube2l6 Ube2r2 Ubl3 Ugp2 UGT1A6
Ugt2b15 Uqcrh Urah Urod Usp18 Vkorc1 Vmp1 Vtn Wbp1l Wdr1 Wfdc2 Wsb2 Xylb Ybx1 Ywhah Zfp36l1
